Organism: Homo sapiens
Source: Enrichr library RummaGEO DrugPerturbations 2025
Set type: genes differentially expressed after treatment with a drug or compound
Resource: https://rummageo.com/

Up-regulated or higher (1452):
RAB30, HLA-E, CERK, STIMATE, SESN3, NOSIP, USP2, CRLF1, AGTPBP1, ORMDL3, NRGN, TNFSF9, SYNJ1, UST, ACOX2, ANO10, SEPTIN6, UCP2, RASSF8, MTM1, CLIC3, PREX1, GALK2, C9orf85, MOB3B,
CPT2, STRIP2, CCDC110, ERC2, CAPN5, OSBPL9, TRAK2, SEMA4G, SCRN2, PELI2, PIP4K2C, CA2, SCAMP5, ARHGEF28, GPN3, LYPD6B, MCF2L, RALGAPA2, CALHM5, PDK4, VWA1, PDLIM3, ZBTB46, ATG101, AAMDC,
FNIP2, AFAP1, CTSV, SLC30A4, DOK4, ADRA1B, GOPC, SAMHD1, UVRAG, MTRF1L, KCTD5, CLMN, SUPT4H1, PMAIP1, PMEPA1, UBLCP1, SEPHS2, FAM171A2, MAGT1, WFS1, ABHD6, SYNPO, RAB11FIP5, XPR1, RAP2A,
KATNB1, CAMK4, ZNF225, NPHP1, DHCR24, TMOD1, RNASET2, NCOA3, SLC49A4, PDK2, RAB5B, PDE5A, SYT1, ATP8B1, MAOA, MEIS3, RUSF1, STEEP1, PPP3CA, TSPAN7, CALHM4, PLCD1, KCNMB4, NECAP1, SYTL2,
ILK, GFOD1, CYTH3, DHRS1, ATP7B, TRIM2, TENT5B, LDLRAP1, ZNF440, EPHX1, SUN1, AHR, SREBF1, SLC2A8, IMPA2, SPIRE2, RAB3D, WRAP53, ZYG11B, CYP2U1, MMP15, EXOC6B, ATP2B1, PAQR4, GALT,
FARP2, P2RY2, POGLUT2, TARS3, CEND1, FANK1, HEG1, SNX1, KDM1B, GCH1, STC1, FMNL3, PPM1H, ZC3H10, CCDC85A, FIG4, PLK3, PPP2R5D, EPAS1, MYL12A, TMCC3, LYSMD3, OAF, SLCO3A1, STK33,
TIAM2, SUSD3, GK, CGN, PKIA, ETNK2, SLC37A4, PPP2R3A, ITPR2, IGSF8, CCDC3, GYS1, PEG10, HOXA1, CALM1, TPST1, SLC30A1, PCYOX1, PRRG1, KIAA0513, KIF21B, ENTPD7, DOCK4, VWA5A, ERGIC1,
GBP2, GMCL1, CFH, WIPI2, TMEM169, ACSL1, FAM91A1, YPEL2, CYFIP2, GSN, GPR137B, MVK, CAP1, SLC36A1, NEURL1B, TFCP2L1, H3-3B, MPC2, PLAG1, SMPD1, DGCR2, NCMAP, CABP1, UNC5A, RAB24,
KLHL20, SLC31A1, RSU1, RFLNB, APMAP, ANKRD33B, RAB37, ATOSA, PRKCA, PBX1, FA2H, RMC1, TSNAX, CDIPT, SEL1L, ALG2, HLA-DQB2, GPR157, EFR3B, RWDD2A, RAB3A, PLCG2, PTPRU, TMEM86A, CA12,
GRB2, SLC30A3, RASGEF1B, KIDINS220, EIF5A2, RUNDC3B, ECE1, PRKCSH, MAPK14, BAG5, MAN1A1, AGPAT4, CCNH, PGRMC2, NCALD, NATD1, TSPAN13, C2CD2L, PMEL, FERMT2, ATP2A3, WIPI1, NPTN, ZNF23, SGTB,
COG5, RUNDC3A, BTG1, SMIM10L2B, UBTD1, EFNB2, MICU1, PPP1R7, BMF, RAC2, HACE1, HYCC2, C8orf76, RRAGD, SLC25A16, TENM2, MARCHF3, LZTS3, PJA2, DENND1C, DDIT4L, TTBK2, SEMA6A, KLHDC8B, RELCH,
ATG16L1, IPO13, SLC38A9, CNTN1, TMEM135, MGAT5, EIF4EBP2, PALLD, CXCR1, NUDCD1, APLP2, NRTN, THRA, RASGRP2, GDE1, MOSPD1, PLPPR2, TRIM36, CALR, SGK1, COG2, PRADC1, SLC25A23, PIGH, BCL9,
STAU2, YKT6, SLC30A9, TENT5C, IFT172, KIF3A, LMBR1L, EIF4E3, DMAP1, HDAC3, DMPK, ATP8A1, EML4, MXI1, SYNGR1, PRR15, HOMEZ, NANS, SLC39A9, SPECC1, ARL6IP1, CCDC184, NOP9, TMEM200A, MAPKAPK2,
ESAM, PTK2B, ARL4D, MT1X, NEDD9, TMCO1, IRF6, ARMH4, WDTC1, NEO1, PI4K2A, ABCD2, HECTD3, ZC2HC1A, FSCN1, TXNDC12, KIF5A, SH3PXD2B, NRBF2, HPSE, KCNJ10, PIP4K2A, PLXNA3, ATP7A, DCLK1,
KDM5B, MCL1, TOM1L2, KCTD21, DAAM1, SEMA3F, PCYT2, GLCE, DPM1, IFT57, PHETA1, COL5A3, RNF128, SLC38A3, GPC4, TESK2, STMN2, LRRC28, EIF2B2, EFR3A, SKAP2, UNC5B, SPIRE1, USP38, MRPS31,
MARCKSL1, GNS, DNAJC5, SLC60A2, ERO1B, STX7, ETV3, ST6GALNAC3, CYLD, ARL15, KHDRBS3, LGMN, ENTPD2, TXNDC16, ROBO1, NR4A1, SMARCA2, INTS12, DNAJC1, TMEM41B, HSDL1, TOR1B, MINDY3, HID1, METAP2,
COG6, RALA, ZNF367, HPS3, RHOQ, ASAP3, DYNLL2, PPM1L, TENT4B, SLC4A8, TSPAN15, AP1B1, KAT2B, NSDHL, CYB5R5, MRAS, GMDS, PRSS23, SENP5, OAZ2, ATP6V1C1, MICB, ANGPTL4, NAPSA, A4GALT,
CLDN1, DNAJC6, SCAI, FOXC2, SNX30, ZDHHC3, LYST, PICALM, ORC4, PAG1, KLC3, SEPTIN3, RBBP5, FAM107B, LACTB, GPR155, ATG2A, SGPP1, RAB3IP, DOP1B, CDKN1C, VDAC2, DCPH1, MORN2, GLYAT,
MPV17L2, SAR1A, LCMT1, ORC5, MARCHF2, ERG28, LYPD3, IDH1, SUOX, AKTIP, TMEM237, BAIAP3, RNF114, WNT7B, MEF2C, RHPN2, ADGRB2, PIERCE1, CSGALNACT2, ARL3, JAG1, INHBA, MFAP3, DISP2, TBCCD1,
GPATCH11, C6orf47, CTTNBP2NL, RTF1, HLTF, DLX4, TRIM15, FBXO34, SCN9A, ASMTL, ACSS2, SLC26A2, CARHSP1, PIGA, PPP4R4, MARK4, FAM117A, CD46, LYPD6, MT2A, TAFA3, SPATA33, ANKRD42, SPNS2, WDCP,
SGPP2, MSRB1, ABCD3, GABARAPL2, TMOD2, HSDL2, PCYOX1L, ALDH6A1, NFKB2, VMP1, PMM1, ARL8B, RAMAC, DNASE2, LMBR1, MICAL2, ZNF18, RCAN2, PRPH2, SYBU, PEX16, LRRC15, MIPEP, KDELR2, HEATR5A,
ITPRIP, TDRKH, CREB5, DHDDS, INSIG1, CAMTA1, RNF20, FAM174A, TRIM3, DEPDC7, MAPKBP1, TIMP3, SYAP1, DLL4, TJP3, NECTIN3, PIGN, MLLT3, EOLA1, FAM220A, JAK1, INPP5F, PARP16, RGS2, BCAS4,
GLRX5, ADGRA2, MAPRE2, STAT2, GDAP2, HBEGF, GABRQ, DPYSL2, FAM8A1, SYT7, MTURN, RNF103, ATP2C2, CEMIP2, DIXDC1, FAM167A, STARD5, FBXO48, NR4A3, MIGA2, RGMA, SLC2A13, FGFR1OP2, TRIM23, WASHC4,
HS2ST1, TBPL1, ESPN, EFNA3, TSPYL1, ROPN1L, KIF20B, ZMYM6, ZFYVE1, KREMEN1, STK4, STX12, AK7, LPCAT2, PXK, ST3GAL1, GXYLT2, MYO10, HDAC5, ASPHD2, PINK1, CREBL2, PSME1, ASS1, CAMK1D,
ZNF554, TANC2, RCBTB1, ACAA1, ULK4, MPP2, MYORG, IFT25, SRXN1, TPRG1L, ARG2, RNF185, RASSF4, HYOU1, RNF11, EXT1, CHEK2, SERPINI1, CLSTN3, ELL2, ABLIM3, CHORDC1, AMDHD2, CCNYL1, NAP1L5,
POLG2, STAT1, TRAFD1, PDLIM5, AQP3, STXBP1, PABIR2, PSD2, TNFAIP8, TBC1D2, CHCHD7, GMNN, PDPK1, ERVK3-1, EXOC1, IL1RAP, PLEKHO2, DBT, TRPM5, CTIF, RAB11A, RALGPS2, SHQ1, EXT2, MNAT1,
FNBP1L, VPS26A, NUB1, TSPAN33, INPP4A, NDUFAF1, IFT88, LRRC49, NKX6-1, NEDD4L, SHOC2, TUFT1, MVD, GSTM2, TAB3, TNFRSF11A, WDR25, ARFIP1, CRYM, GIT1, RAB11FIP1, GDPD5, CABLES2, CETN2, MAP3K9,
CRIPT, TSEN54, FRMD6, CCNI, RALY, CNTNAP2, SAP130, ZKSCAN5, VAMP3, DNAL4, ASB8, STIM1, ARFIP2, MMUT, FZD5, TUBB4A, DOK7, LMCD1, INSIG2, GFM2, ARID5A, NAGA, GSKIP, ARHGEF3, OSER1,
ERC1, TCP11L2, SAXO6, CHST11, TSTD1, TECPR1, ARID5B, ZSWIM6, ZNF557, GRHL1, MARCHF10, ENO2, CSRP2, IGSF3, CALCOCO2, MAGED4, TOLLIP, GTF2B, TLN2, SNAP29, PACSIN2, DNAJB1, RAET1G, FIGNL1, SLC2A6,
ACTG1, ACAD8, IRGQ, PARM1, ACO1, CDC42EP3, OLFML2A, ABTB2, RHAG, MMP1, PBXIP1, THEMIS2, LPAR3, GOLGA7, C1orf21, IL17RD, SIRT4, C1orf116, PIK3C2B, SPTY2D1, PALM2AKAP2, RIMS3, NGFR, RTF2, GRB14,
PHF6, TMEM65, ARHGAP26, LCA5, SLC45A4, CD40, ELOVL5, GOLM2, COL13A1, FBXO3, NBEA, ING1, ABHD2, DNASE1L1, GPRIN1, ATP1A3, MORC4, VWA5B2, ACOT7, MAPK8IP1, EPG5, KIF12, GLIPR2, TCAF2, GNG7,
SEMA3C, CLSTN1, SLC31A2, SNX29, L2HGDH, SLC25A20, GCNT1, GAREM1, AP2A1, ZNF488, PHOSPHO1, FAM43A, NME7, ATP6V0A1, RANBP6, ZCCHC12, KIFAP3, LFNG, TMEM63B, ATP6V1D, EXOC8, ANXA5, ZDHHC11B, WASF1, NRP1,
ARHGAP9, ANKRD46, TMEM38A, DPYSL5, CLIP2, JPT1, TDRD7, SLIT2, ALAD, SLC22A23, RIPK4, OSCP1, ADARB1, B3GNT2, HIP1R, ENPP1, PIP5K1C, LAMP2, RAB31, SYVN1, SIRT2, DMXL1, PLEKHB2, RND2, TIPARP,
VCL, LPCAT3, FLNA, DSTN, TPM1, IDH3A, RMDN3, ZSCAN21, ANKRD35, TUBB2A, HYCC1, LUZP1, PCSK5, SEPTIN4, GKAP1, RGS9BP, SIK2, HAPLN3, CASK, NPTXR, CALCOCO1, CREB3L2, UACA, SEC11C, GPR153,
CCDC68, MEGF9, ACSL3, GPS2, FRG1, SLU7, EVI5L, PGM2, HECA, PPFIBP2, GFPT2, ZBED8L, ZCCHC17, GREB1L, PPP1R2, OTUD7A, NEBL, CORO2A, LRP6, CCND3, KRT8, SLC38A12, RTN3, NXPH4, GNAI2,
GPRC5B, TMEM63C, LRRC20, ZNF622, PLXNA2, MLF1, ARL13B, JAML, PHKG2, PEDS1, CASZ1, IFT20, WDR31, TLCD4, SERPINB9, CUZD1, EIF4A3, CORO1A, TMEM50B, CPM, MAPK8IP3, ACOX3, GRAMD1C, LNX1, BLVRA,
TAGLN2, TTC7A, TRIM9, TSPAN9, RND1, SPEF2, ISG15, KIF13B, NOS1AP, CHRNA5, MAP2K3, SELENOS, IFIT1, CFAP184, TMCC2, PLEKHH2, ARHGEF26, B3GALT1, ITM2C, GOLGA6L10, NKD2, CCSER2, IDI1, ACBD7, PDE2A,
ABCA13, CYB5R1, DCTN3, ZHX3, MYZAP, RNF223, KCTD17, NIPAL3, PRAG1, PAQR3, BMAL1, MSX2, SNIP1, SLC25A4, VTA1, PRCP, CLEC16A, LZTFL1, HSPA5, ARMC9, HEY1, DUSP10, MYH10, CYP4F22, ACADSB,
GDF11, HERC5, PPP1R14C, SYT5, CD82, SLC2A3, ELOF1, FRRS1, COBL, MTRES1, TULP4, CDH15, SORT1, HPCAL4, PITX3, CCDC112, CYTH1, VAMP1, MYLIP, PREB, PPARD, RHOBTB2, MCAM, CADM4, PAQR5,
ANKRD13A, SYP, SOD2, SPTLC2, ZMIZ2, EGFL7, PSKH1, SLC25A44, ARHGEF18, RIDA, KLHL38, CLBA1, MAP1LC3B, ZNF185, GINM1, ASB6, DHTKD1, SLC2A4, TPST2, PGM2L1, ITPK1, STAT4, PSMB8, DCAF11, RCAN1,
OSBPL6, HEBP1, KIAA0930, MIMS2, ABRAXAS1, DUSP12, TSPYL2, BICD2, TSFM, PLCXD2, RNF24, FCHSD1, BLZF1, DAG1, SLC9A7, SMYD3, IER2, SNAP23, RAB13, ZER1, SNX2, PTGES, ITGA2, CBR4, TGFBR3,
IGSF9, SUCO, RAP1A, FKBP7, KALRN, SWI5, FBXO33, IFT22, PITHD1, MTHFR, BCL2L11, IQGAP2, TRAM2, SLFN12, CD9, TMEM175, FBXO25, ELOVL3, SAP30, GCA, VWA3B, UNC119, ATP6V1E1, SSBP2, GRK5,
NCEH1, IFT52, KCNH3, RALB, ZNF623, CXADR, TINCR, IFI30, TEX2, ALDH4A1, AGFG2, EPHB2, LOXL2, CDKL5, PTTG1IP, IFNAR2, PPHLN1, DTX4, CMTM6, PPP2R5B, INTS5, COTL1, YIPF1, ZNF260, MAX,
ATP6V1B2, FST, FYN, HES2, TANGO2, KBTBD3, FLNB, WDR47, ENPP2, ST3GAL5, PLCG1, MAN2B2, MAPT, THEM6, CORO1C, BAMBI, TBC1D16, NKX3-1, CHML, ETS1, RTKN2, MTMR14, TUBA1A, SUFU, VAT1,
PHAF1, NCOA4, SNN, HSPA12A, EDA, ATRN, CRY1, BMP6, MMGT1, SH2D3C, CAVIN1, NPPC, SLC39A2, HS6ST1, BAK1, SLC26A6, HEYL, CSRP1, SLC68A1, PACSIN1, RNF25, KCNS3, SLC12A2, REPS2, ZNF548,
ARRB1, CLCN5, ZNF81, CDC50A, SRP54, VDR, PGPEP1, SETD3, SCD5, TAOK3, CRABP2, CSPG4, ARK2N, PTEN, RAB26, SMAP2, SERAC1, PDE6D, REEP6, NCAM1, PLEKHM1, TRIM24, SIMC1, UBXN1, MOK,
PAPSS2, BRMS1L, RHOU, GMPR, HABP4, USB1, P3H1, TPPP, RPS6KA2, SIRAL1, SOX13, NMT2, SCML1, DIRAS1, TC2N, USP20, FZR1, BIRC3, PAPSS1, KBTBD8, PRKAR2B, H1-0, FUCA1, ERP44, QSOX1,
SARAF, TIMP2, CFAP43, NRXN2, LRRC75A, RIC1, PPP1R21, PDK3, ACTR10, EPHB3, LGR4, CRTAC1, AIF1L, ATF3, BMP2K, CXCR4, INPP5K, CALU, ACVR1C, SDCBP, GM2A, SERPINE2, HDAC11, TMEM184C, VPS39,
KCNN4, USH1C, EPHB6, TEAD1, FDFT1, SECISBP2L, ADD3, ENPP5, C1orf52, PNPLA2, ATP6V0D1, SLC35D4, PEAK1, PLK2, WDR91, NMRK1, MICA, FSTL3, GALM, RTN2, PLRG1, CYSRT1, SNPH, HMGCR, FZD4,
HOXA13, FOXO6, DYRK3, CFAP20, POLR1F, CCDC160, HYKK, FHIP1A, DNAJB11, LIFR, VAT1L, IDH2, EPB41L5, PCTP, MGAT4A, STON2, ASF1B, SPRING1, STYX, SLITRK6, STK17A, TRIM62, SIDT2, SSBP3, GCDH,
FOXO4, SLC7A8, PDZD7, CPEB4, EPS8, MPZL1, PSD3, FAM222A, ALDOC, EEIG2, GCHFR, IDS, ZNF761, PKIG, MYO9A, CHST6, OASL, SH3GL3, TBC1D23, RAB6B, DIPK1A, CBX2, SAP18, SORBS1, RNMT,
SNTA1, TEX9, CCDC148, RGS16, RALGPS1, GGH, NKD1, ENDOD1, CRISPLD2, SLC9A1, RADX, STK32C, RAB3B, TPI1, DHRS2, SLC35A2, CD47, THBS1, DRC10, NUP62CL, EPPK1, TENT5A, PELI1, PRPF18, WDR19,
C6orf89, HELZ2, ERICH2, CERS6, KLHDC10, TM7SF2, RUNX2, GLRX, COLEC12, MAP3K3, POLR3GL, TPMT, OSTM1, SEC22A, AHCYL2, EML1, NUDT18, NHERF1, PRXL2B, ARSK, GJA3, SC5D, DCAF10, CLIC4, PTPN13,
SPRTN, DACT3, PTPN1, LMTK2, RAB40B, TFAP2C, PRIM2, LAMP3, DNAL1, LAPTM4A, ABCB1, DDAH1, EGLN3, OAT, TNS4, NXF1, ULBP2, DDAH2, DEPTOR, STAT3, LIN7A, HADHB, SIPA1L2, GPD1L, CDKN2B,
TTYH1, NDNF, CREG1, CDKN2D, PDLIM1, RPL3L, SPATA7, FGFR3, RNF31, GRHL3, FAM120B, SLC16A10, SLC25A42, NUCB2, DNM3, ABAT, ZCCHC24, NEK1, SH3GLB2, PADI3, EDEM3, UTP3, PLS1, PKP2, RAP1GAP,
GALNT10, C1orf226, OSTF1, CRAT, CAB39, HOMER2, SLC25A10, PROC, ABTB3, TOX4, PITPNA, PPL, B4GALNT3, COL4A4, TMEM184B, MYO1E, LTA4H, PPM1J, TAC4, STRBP, CYRIA, FBH1, OPTN, METAP1, NDRG4,
MBOAT2, DIRAS3, AKAP13, TOR1AIP2, FGFR2, POLR1E, NPRL2, FAM234B, ARL4C, MMD, MYH9, PACC1, TBC1D8, BMP8B, FN1, NOVA2, CDON, KLHL7, RASD2, ACVR2A, PAIP2B, NKIRAS2, SHFL, MYBL1, SPAG9,
TWSG1, CGRRF1, RAB11FIP4, VSIG2, DNAJB5, UGP2, ANKRD50, EFNB1, SFXN3, KHK, ELMO2, PKN1, CCN2, SCN4B, CBX7, SUSD6, UBE2L6, PLD2, TNIK, DOCK9, SCGB1D1, DPF3, GOLGA6C, RNF138, MINPP1,
DAPK3, TP53INP1

Down-regulated or lower (1612):
HSF1, BRD1, MRPS22, PRRC2B, LANCL2, MCMBP, RNF217, SUCLG2, RBBP8, FLII, ZBTB7B, KCTD20, AGPAT5, FUBP1, CHST15, TRIB3, SEPHS1, C11orf58, POGK, SOS1, EPHX4, LSM12, ARMCX5, NIPAL2, RIN3,
ARF6, DCTD, PSMD12, RTCA, NR1D1, BICRAL, PHF23, CCT5, SMARCA4, CNPPD1, GNL3L, UBE2J1, HSBP1L1, ATXN7L3, KIRREL1, SRC, LUC7L2, TTLL12, SMPD4, NCS1, UQCC1, ADNP, ZC3H11A, GNPDA1, MKX,
AZIN2, MALL, CHTOP, IMPACT, CFAP97, EIF5AL1, STRN3, TOPORS, BIRC5, NHLRC1, DHX30, EIF2D, CAPRIN1, SRRM2, PUM3, ALKBH6, CTBP1, SEPTIN7, RNF6, AIFM2, ALG8, PFKP, TUBGCP3, VRK2, GRIN2D,
HNRNPR, HOXA5, TOMM22, TBL1X, SLC39A10, SEH1L, MTHFD1L, SBNO2, OPA3, RRP36, F12, SORBS3, DYRK1A, MAP4K4, EREG, SENP6, POLR3E, GOSR1, RABL6, HNRNPF, MPDU1, LETM2, PPP1R8, SRSF8, TIA1,
THOC6, DDX39B, MRGBP, PIGO, B4GALNT1, TM9SF3, DCBLD2, RANBP3, HOXA10, IFRD2, HMGA2, FOXM1, TIMM22, MTCL2, NR2F1, BLOC1S2, TGOLN2, PATZ1, LTAP1, RAB1B, PPP1R14B, ARHGAP1, BBX, RASSF3, KAT5,
ZCCHC8, ACBD5, SRPRB, TBC1D9B, PTPMT1, CSNK1A1, JADE2, UBE2E1, ARHGAP21, E2F6, SUV39H1, CLPB, PLPP2, SEC61A1, TRIOBP, TYRO3, CELF2, WDR36, PSMB1, PPID, DUSP3, LPAR2, C19orf12, UBXN4, MAIP1,
SNRNP40, ZC3HC1, DARS1, ALDH18A1, CTPS1, PCNT, EIF4B, MBTPS1, TACC2, DTYMK, HNRNPDL, GRK2, ZBTB2, LRFN4, SUSD1, SLC25A37, CENPL, NR1D2, HOXA9, MTRFR, SHISA5, HOOK2, ZBTB35, CNOT7, TRIM72,
SLC43A3, ZCCHC2, TMEM268, PKP3, NSUN4, L3MBTL2, ARHGEF1, ARF1, RPN1, ITPRID2, ZNF518A, MYBBP1A, DNAJC11, YWHAE, UBFD1, EIF5, NAA25, GPBP1L1, SFXN1, ZNF621, SIAH1, SFXN4, DIP2C, WWP1, DYNC2I2,
ZMYND11, GNAQ, PHC2, KMT2D, ATE1, IL6R, EIF2A, WNT10B, ZNF236, UBE2R2, ZCCHC3, EIPR1, SLC25A26, OARD1, PMF1-BGLAP, BNIP1, REEP3, MRRF, TOMM40, BPTF, TENT4A, MCM9, DIAPH1, CPSF2, LRSAM1,
STRN4, PNN, PM20D2, CSE1L, SNRPD2, DEAF1, TOR3A, TRIP12, SNRPA1, GTF3A, TRNT1, ELP3, UBE2D3, FAM171A1, N4BP2L2, PCBP1, NAE1, PTGFRN, NMI, UQCRFS1, KDELR1, TMEM214, MGME1, GRAMD1B, AEN,
FXYD5, ZNF484, CLOCK, BORA, ZNF282, PRMT1, COPS7A, GRPEL2, ITGB5, FPGS, ITPA, SP3, TUBA1C, B4GALT3, RNASE12, INPP5E, MTAP, NUP42, SPTLC1, KHSRP, TMEM87A, PTRH2, ASF1A, TMA16, PTPRA,
PNISR, FNDC3B, ASCC1, L3HYPDH, TAF9B, PLEKHA2, HDAC7, TLCD3A, CCDC86, RFFL, SF3B3, JDP2, PLOD3, MMADHC, CDK2AP1, ANKRD40, SMARCE1, KDM2A, UTP4, RAB3GAP1, CPSF7, SP100, DUSP12, RBM39, HMGN2,
SYMPK, THUMPD2, ATXN7L2, DCLRE1A, PTPN23, SEMA4C, FKBP4, NSD1, COPS5, RBM10, SLC18B1, PPRC1, B4GALT5, SLC39A1, RAD21, NUBP2, FBRSL1, CPNE8, MCPH1, MSRA, CSNK1E, TUFM, MRPS30, ZNF689, NUP35,
PSMB7, POLDIP2, HOXB8, ELF4, NCKAP1, ANKEF1, DPP3, ARHGEF2, CASD1, PRPS1L1, KIF22, TAF1D, TMEM165, PNPO, URGCP, SMAD1, EMP1, KIAA1217, ZNF33B, MTX1, TUBB, ENTR1, DERA, EIF4A1, PSMB5,
ARID1B, PPP1R26, ALG14, MMP14, TXNDC15, PYGL, CHURC1-FNTB, DUSP16, SMIM7, SAFB, DCPS, UBE2D4, TRIM44, CDC42EP1, METTL21A, CALHM2, VAV1, WAC, IL1R1, IL15RA, C17orf58, MLLT6, GAR1, PDE4B, UBE2M,
ATXN2L, CCDC43, CTDSP1, RAP1GAP2, SATB2, MTIF2, TFG, PIEZO1, RAD51D, THG1L, RLIM, ELAVL3, TAF1A, DDX6, FBXO22, PVR, HDHD5, NOB1, CMTM3, HMGB2, TM4SF19, CUL5, PFDN2, ATG4D, SMAGP,
PPP4R3A, ZXDB, WDR13, MCIDAS, DENND11, RABL3, UIMC1, INTS10, PAGR1, KMT5B, DAZAP2, THAP4, ADCY7, LRP5, YWHAH, ADGRG6, MRPS16, UBTF, M1AP, EMG1, SLTM, BFAR, KEAP1, DCTN4, RNASE3,
FBRS, BRF2, CIAPIN1, REEP5, SCAF8, KHDC1, TIMCC, TRIM27, ACO2, ZNF33A, AGO2, HDGF, ANO1, DICER1, NFIB, HAUS8, PGAP4, TRUB2, FUCA2, ZNF692, ELP5, MAP2K7, ABCE1, DENND1A, SMARCD1,
ECPAS, NELFCD, NDUFC1, ANAPC1, EMB, DPH7, TAPBP, ADGRF1, ZRANB2, NSFL1C, ARRDC2, MRPL15, BYSL, SLC38A1, SLC19A1, RNF14, ESD, SERPINH1, FBXL19, SMAD4, HACD2, CCND1, PPP1R9A, TRIM65, LIF,
KIF21A, LAMTOR1, RHBDD3, ZNF407, LRRFIP1, BDH1, EHF, MAK16, SMOX, GABARAPL1, BANF1, ATXN7, DPP9, KLK6, AURKA, ERVMER34-1, KDM2B, ATAD1, SNRPF, FBXO6, BTBD1, TRIM47, SMAD3, EIF6, UBE3A,
MRPL45, ZFP64, FAM217B, MRPS27, FZD7, CAPZA1, UBE2E3, IBTK, RIOX2, TET3, YAP1, ZNF532, DDIT4, PEF1, CNOT2, HNRNPL, MSN, SRSF4, ENTREP3, PRMT3, ZNF777, MID1IP1, SMARCB1, SETD1B, RNASEH2B,
MAZ, INO80, IRF2, DNAJB12, IRX4, FKRP, HCFC1, FXN, NUP155, SPINDOC, NUDT2, BCAR3, PPIL3, GTF2I, ANXA3, UBE2Q2, PHLDA1, ITPRIPL1, MCM5, GJD3, PSMC6, CCT6A, BEND3, NHSL3, EXOSC8,
PDE4A, POGLUT3, RNF10, ETF1, HPS1, SREK1, ISOC1, SYNCRIP, KPNB1, PYCR2, ALDH3B1, ABCC4, TMEM167B, UBL4A, SLC25A15, VPS54, JMJD1C, SACK1B, TFDP1, LMNB1, CMBL, PHF19, HOXB9, USP5, HOXC6,
AARS1, SNRPB, FASN, UBXN8, NACC2, NDUFS2, SLC12A7, NCOA3, MISP, PARL, TRIP13, CEP20, PGAM4, NFKB1, POLGARF, ZKSCAN2, TMEM184A, EPC2, SACK1H, DDR1, KLHDC3, BLTP2, NUDT3, ERH, PSMC5,
EPC1, TOR1A, ARFGAP2, TBC1D5, USF3, IPO5, RHNO1, DERL1, USP22, NOL11, PPP2R2C, MRTO4, SH2D4A, GTF3C3, ASXL1, KLF3, MRPL19, SRSF1, LPAR1, CCT7, TBL2, KCTD3, MAGOHB, EIF1, TFE3,
PHB2, DCAF1, SMIM44, ZBTB38, PPP1R18, NRIP1, SH3BP4, YARS2, NOP14, CNBP, SSH1, CRLF3, KDM6B, VAPA, IDE, UNG, BCL7A, NTSR1, TNIP1, KCTD1, CARD8, TYMS, CRLS1, TMED5, GTF3C2,
TMEM35B, STT3A, HSPB8, GART, MDFI, KNSTRN, STING1, SLC1A3, KITLG, TRIP6, SNX12, PELP1, PABPC1, GTF3C6, PAFAH1B1, VSIG10, SHLD2, PDCL3, ATPSCKMT, SNX5, MGAT4B, MOGAT1, CUL1, ARHGAP29, IRAK1,
AKT2, GDNF, PPAN-P2RY11, AK4, ATIC, RPRD2, ANKRD39, HNRNPD, MAPK1IP1L, KCTD15, TXNL1, PRR12, DBNDD2, CREBBP, RNPS1, YARS1, APH1A, METTL3, U2AF2, DKC1, AKAP12, NCBP3, GBE1, E2F8, BAG2,
POM121C, SLC27A4, NFKBIA, ANXA7, GTF2H3, SMG9, CTBP2, PSMC2, KCTD14, TRMU, ZIC2, DPH5, USP36, XPOT, DDX18, ATP11A, GSPT1, NUMA1, TMEM43, WDR4, BID, AURKAIP1, PCDH7, CAB39L, ALYREF,
RHOBTB3, EHBP1, FAM3C, ZNF395, KDM3B, SCARA3, SETD7, OCIAD1, LARS2, PPWD1, BUD13, MRPL49, ANAPC13, SDC1, ENO1, PWP1, WIZ, RERE, MAFG, CCNA2, FOXC1, UBE2L3, MGRN1, PPP5C, TIMM21,
DYNC1LI1, CAV1, IVNS1ABP, ZNF710, SPPL2A, RTKN, PLAA, NSD2, POPDC3, FASTKD2, EGR1, DCTPP1, SF3A2, NTMT1, FGF19, GOLPH3, TET2, USP13, POLR1B, HAUS2, LSM14A, TMEM9B, CCDC59, MTA1, SLC35D2,
ACOT9, TANGO6, UBIAD1, ABCC1, VDAC1, C1QBP, HSPA13, DENND2D, C11orf68, MSANTD3, BUB3, HRNR, BHLHA15, TSEN2, SRCAP, FAM216A, POM121, PRKAR1B, AHSA1, SRSF7, MALT1, MRPS35, HMBS, AMPD3, RBM23,
DDX54, TCF7L2, SLC37A1, ARHGEF39, ADPRH, PANK4, MAPKAPK5, RANGRF, ZNF142, RABGGTA, HNRNPK, INO80D, ACTRT3, RCN1, PTGES3, MTFP1, EARS2, ENOX2, TARS1, CYP20A1, SH3KBP1, CTSC, MEPCE, TNRC18, MRPL3,
CAPN2, NUCKS1, MLLT10, NUP54, WDR82, MAPK13, ZFHX3, ANO6, HIPK2, FTSJ1, NEIL2, RREB1, MRPL11, ATN1, ZBTB7A, RAVER1, TMED10, MANBAL, ANGEL2, UBAP2L, GRB7, TLK2, TFR2, FADS2, VSIG10L,
PSMG3, EIF3D, TMEM18, UBQLN1, EIF3G, VCP, YRDC, CLIC1, MZF1, TRIM13, RABGGTB, NIP7, MAGEB1, LIPT1, RINL, RBM7, RIPOR1, USP40, EIF4G3, PHLDB2, RANBP1, HOXB7, RNF44, PQBP1, FOXA3,
PPIF, DDX56, GTPBP6, HMG20A, DOLPP1, BCS1L, OGFOD3, ZDHHC4, PLPP5, SDHAF2, KRTCAP3, UTP20, ARID1A, TRIM7, CMPK1, IL27RA, STAG2, ULK3, QDPR, NOL3, PTPRJ, ZNF341, PUF60, AKAP8, CUL7,
LETMD1, MRPL37, POLE3, NDUFS6, CHST3, UNC50, BCL2L13, CSK, SPCS2, XBP1, UHRF1, RBMX, UBQLN4, UBE2Q1, TXNRD1, EIF2S2, ALG1, TIAL1, TOMM40L, EHD2, ECT2, SLC7A11, MRPL41, TLK1, PLAU,
UTP18, KDF1, ZNF618, KCNK3, PBDC1, NFYC, XK, PBRM1, NPLOC4, AVEN, RBM33, RPS6KA4, MNT, CSNK1D, ZNF335, EPCAM, ERRFI1, MTO1, DIMT1, RAB35, SH3TC2, RNF7, CRKL, HDDC2, MTPAP,
EIF2AK4, PUM2, POLR1H, CENPN, FNDC3A, TFAP4, SMARCAL1, UBE2C, PSMD8, MCRS1, DNAJC2, KANSL2, PRMT5, PDGFA, MYO5C, TMC5, PTPN9, SDR42E1, C5orf24, PBX2, RAD23B, RAB43, EEF1A1, CEBPG, PPIL1,
TP53, MYO5B, MPZ, PAF1, TRIM56, FAM241B, ALG13, SLC5A6, PRXL2C, PRDM10, TNFRSF1A, TADA1, RXRB, RRP12, RXRA, RFX1, RCC1, PIR, ATF5, EIF4A2, MYD88, HNRNPUL1, GTF2IRD1, TRAF3, CENPV,
KBTBD2, PLD6, RDH11, C8orf33, ZMYND8, DSG2, MORF4L2, SNX9, TRIT1, USP4, TCERG1, FERMT1, STK35, TBC1D30, DDX47, XPO7, LETM1, CCDC22, TLE5, ANAPC7, NOP16, MPZL2, SLC25A13, FAM169A, HMGXB4,
PSMD11, KCMF1, TTC17, RNASEH1, DSCAM, TFAP2E, TBL1XR1, SLC12A8, PSMD14, ZNF639, LAD1, GPX8, HOXA3, HUS1, ABCC2, DLG5, TRMT10A, RPUSD4, GPD2, PLEKHJ1, GEMIN4, PDCD2L, MRPS7, IBA57, MARK1,
CDC42BPA, ALKBH3, LRRC41, TMEM39B, TUBB6, HIRIP3, SYNE4, NAT8, CCT4, IPO7, MRPL20, CYP24A1, NFE2L2, DDRGK1, ALDH1A3, SYDE1, LINGO1, ZC3H4, PIF1, INTS7, TFPI, SRP72, PTPN12, OVCA2, SHLD1,
TTC27, EWSR1, TRIM16, SETDB1, BECN1, ZNF219, WDR77, PARP4, BLMH, NCSTN, CCDC88B, SEPTIN9, TM4SF18, FGF13, WDR6, PFAS, CDC26, UBQLN2, PIGW, PACSIN3, RPRD1B, MED16, KCNH8, PARP14, UNKL,
ATP2A2, MARVELD2, MSL1, ZC3H7B, MEST, USP21, SNUPN, ACOD1, ANKRD11, ERAL1, E2F3, NLN, ZMYM3, MLST8, PSMC3, RPS10-NUDT3, PCIF1, MICALL1, ARB2A, GNB1, MACROH2A2, RBM5, ANP32B, SLC9A8, CHCHD10,
CDC123, ZMPSTE24, HS6ST2, PPP2CA, STAMBPL1, LRIG3, FAM120A, GSE1, SFSWAP, RARG, TRIM8, HMGN4, CTC1, CUL4A, CAV2, SNX10, COIL, KANSL1, MRM1, DHX15, BOD1, TNFRSF10A, CUTC, INTS6, LSM6,
E2F4, HIPK3, TRAF3IP2, DUS3L, MAPK6, PLPP6, DTX3L, ALG3, B4GALT2, MDM2, PTPN2, SLC16A14, PDCD2, SMAD2, IFNGR2, ATF7IP, LTBR, BTN3A3, TMEM39A, CCDC137, ATP9A, COPZ1, RIPK1, EOGT, UTP11,
ITPKB, DTD1, DEK, CLIP1, RUSC2, HAS3, WSB2, WTAP, METTL8, GCLM, ZFX, DGKG, PARVA, DCTN6, PPP4R1, CYP4F11, TJP2, CASP8, LZTS2, ZC3H12C, PFN2, RNF103-CHMP3, NAT10, RGS19, GMPR2,
PA2G4, QRICH1, OMA1, STK39, EPN3, RCC1L, TMEM101, PRDM11, DNAJC7, NACC1, CCT3, HSPA9, TRPM2, PTGR3, PXDN, AKAP1, MOGS, PCGF1, NAGPA, NDST1, C6orf132, PAK1IP1, DMAC2, DOT1L, PLIN3,
MTUS1, C1QTNF6, GPAT3, ZFP91, LARP1, ALPK2, TACR1, TMEM109, FYCO1, SCAMP4, PCGF2, CCNP, SLC9B2, EXOSC2, ERLIN1, TFB2M, ARAF, LOC112694756, KAT2A, CPNE2, BRD3, OSMR, KIAA1143, MTHFSD, ZNF628,
UCK2, NUDT15, QRSL1, UBA2, CBX3, VPS52, NGRN, SINHCAF, YY1, SRPRA, TVP23B, WDR43, PLXNB2, MAU2, PLK1, PMEPA1, WDR74, LIMK1, GULP1, SMYD5, ERBIN, SMURF2, MED24, GABPB1, RNF138,
ZNF786, EI24, AP5S1, ODR4, HECTD1, CHCHD5, ABT1, TM9SF4, MYO1E, TMBIM1, DNAAF5, MTA3, VPS33A, MAPKAPK3, DHX35, SYK, IRF2BPL, PPP2R2A, NT5C, PSMA4, LAMA2, BUB1B, EPDR1, SERPINF2, CLCC1,
MELK, XIAP, IFNAR1, TSR1, CRTC3, URI1, FBXL3, LIN9, UTP25, SPATS2, SLC20A1, HSPA4, SPRY4, CC2D1B, BABAM1, RYK, KAT6B, ITPKC, MRPS5, SIRPA, DHRS3, TLR6, BRIX1, ARL2BP, ZZZ3,
DOCK5, PLAUR, QSER1, CCNB1, ERBB2, ARMC5, SET, KRT23, INO80C, PSMD7, EVPL, ADGRA3, CAMKK1, ARPP19, MTA2, EVA1C, LRRK1, EEF1A2, CTPS2, SCRN1, PEX14, CKS1B, YDJC, GFER, TMPO,
IRS1, RBPMS2, TMEM216, OTUD4, SAV1, ZBED3, PRNP, MRPS2, RAN, PRELID3A, HNRNPH2, SARS2, SLC35F2, USP7, TOP1MT, METTL16, GJB3, IGF2BP2, EIF4G1, ARMC6, TGIF1, RBM8A, HFE, DEPDC1, CD320,
AMMECR1, PDIA5, SZRD1, TXNDC5, XPO4, CERS2, NUP85, MAPRE1, HOXB6, SLC29A1, INTS14, CFAP73, UGDH, ZBTB1, PHF2, PKN2, ATXN10, THAP3, ECSIT, LRCH3, GATB, ZNF644, PSMD6, PCDHB16, XPO1,
ARHGDIA, METAP1D, ILF3, FBXO30, RSAD1, CMTM7, METTL4, EMP3, FOSL1, SPOP, KLF10, YJU2, SLC38A2, BCL9L, NT5E, KIF18B, MTMR2, SLC36A4, PHF5A, TACO1, PELO, S100PBP, NAA20, SLC30A6, RCC2,
ST20-MTHFS, DARS2, RCHY1, ADI1, CCNB2, NME6, NOL12, TASOR2, MYG1, PSMB2, COPS3, TIRAP, ARID2, TMEM131, POLR2M, THADA, COLGALT1, NUP62, PHLDA3, S100A10, DPEP3, PPP2R1A, ADSS2, PRKACB, NMT1,
AP2B1, ANKRD10, BCL2L1, HTATIP2, BLTP3A, GGPS1, TMED1, P2RX5, TMX2, SOX18, PSMD4, MLKL, SLC25A6, CSDE1, CHRAC1, CFLAR, ZNF114, MIX23, MFHAS1, PABPN1, TGFBRAP1, ERGIC2, CDK4, TTC39A, PCGF6,
AKT1S1, SPAG7, POLRMT, COA7, NPRL3, BTBD6, LRP12, LMNB2, CARNMT1, USP24, PAIP1, MYO19, MRPS18B, MRPL48, STOML2, PSMD3, COQ7, NSMAF, FBXW4, EIF4E, THUMPD3, NLE1, CMAS, DDB2, NAXD,
FAM53B, CLPP, GINS3, DCTN2, USF1, MED13L, FAIM, IMP4, CKAP4, ATL3, METTL1, GUF1, RBM47, NACA, MCM7, TMEM51, REPIN1, ING5, ADORA2B, TFCP2, PSMC4, ESRP1, PHTF1, NRDE2, DSC3,
RBBP4, PSMC1, SMIM10L1, TCOF1, NDC1, ITPRIPL2, OSGIN1, TSSC4, VPS35L, SLC7A1, PGAM5, TEN1, PRRC2A, RMI1, MAP3K20, RPL7L1, INPPL1, UNK, MDC1, ASPSCR1, REV3L, CTDNEP1, NFIX, SLC71A1, TUBA1B,
SUMO2, SRMS, EIF3E, ACTR3, PYM1, ANKRD44, ATF7, ELFN2, MAPK12, PPIL2, CUEDC1, IGF2BP3, SOCS6, MORF4L1, SH3RF1, UBE2Z, TCF12, XRCC4, TESMIN, TMEM94, KLHL42, FBXO7, CHCHD4, MRPL9, MYOF,
U2AF1, IER3, VEZT, PSMA1, DELE1, NCOA2, KCNN4, TAF1, SLC25A38, DDX17, PRKAR1A, ADAT2, SYTL3, UFC1, STC2, ELAC2, PRDX3, ADAM17, PUS7, CSNK2A2, GTPBP4, LGALS8, MDFIC, INTS2, RNF43,
PRDM4, POLDIP3, DIS3L, SPATS2L, TPD52L2, ARTN, DAXX, ITGB1BP2, TYW3, RAD23A, ZNF280D, LONRF1

Set: GSE57871 5 V 2 VORINOSTAT HUMAN
Study: GSE57871
